# CC-07-LB64_0.1uM

Organism: Homo sapiens
Source: Harmonizome dataset NIBR DRUG-seq U2OS MoA Box Gene Expression Profiles
Set type: drug perturbation
Association: gene-drug perturbation associations by differential expression of gene following drug perturbation
Measurement: gene expression by RNA-seq

Dose=0.1uM, 3-hydroxy-8,9,10,11-tetrahydrocyclohepta[c]chromen-6(7H)-one (Novartis, 5415867)

Increased expression (3):
RPL41, SF3B6, VAPA

Link: https://pubchem.ncbi.nlm.nih.gov/compound/5415867
